Organism: Homo sapiens
Source: Enrichr library LINCS L1000 Chem Pert
Set type: genes differentially expressed after treatment with a drug or compound
Resource: https://clue.io/

Up-regulated or higher (38):
CDK10, POU3F2, ABCC5, ECEL1, MRPL15, IL16, AKIRIN2-AS1, ZXDB, MT1G, PRP4K, ADH5, LDHC, KCTD14, DTNA, MEIS3P1, SRCAP, NBR1, KDR, MTMR7, SNCA, HAVCR1, RTN3, NR0B1, PIN1P1, ACTL7A,
ADCK2, ITGBL1, MVB12B, FSD1, MAP2K2, USP14, NOX4, PIGF, NCR3, NR0B2, SEC23A, EDA, FAM50A

Down-regulated or lower (27):
- ADAM5 (ADAM metallopeptidase domain 5 (pseudogene))
- ALAD (aminolevulinate dehydratase)
- AQP1 (aquaporin 1 (Colton blood group))
- ASIC2 (acid sensing ion channel subunit 2)
- ATP2C1 (ATPase secretory pathway Ca2+ transporting 1)
- AZGP1 (alpha-2-glycoprotein 1, zinc-binding)
- BABAM2 (BRISC and BRCA1 A complex member 2)
- BSPRY (B-box and SPRY domain containing)
- CHD3 (chromodomain helicase DNA binding protein 3)
- COL8A1 (collagen type VIII alpha 1 chain)
- CORO1A (coronin 1A)
- CTNNA1 (catenin alpha 1)
- DDX27 (DEAD-box helicase 27)
- DPY19L2P2 (DPY19L2 pseudogene 2)
- DSP (desmoplakin)
- ELK4 (ETS transcription factor ELK4)
- ETS2 (ETS proto-oncogene 2, transcription factor)
- FAM215A (family with sequence similarity 215 member A)
- FBXW10B (F-box and WD repeat domain containing 10B)
- GFI1B (growth factor independent 1B transcriptional repressor)
- GML (glycosylphosphatidylinositol anchored molecule like)
- INPP1 (inositol polyphosphate-1-phosphatase)
- LSR (lipolysis stimulated lipoprotein receptor)
- OXA1L (OXA1L mitochondrial inner membrane insertase)
- PSME2 (proteasome activator subunit 2)
- TIMM17B (translocase of inner mitochondrial membrane 17B)
- ZNF821 (zinc finger protein 821)

Gene list: CPC019 MCF7 24H-BRD-K33116223-10.0
